Gene list: L-Eflornithine (monohydrochloride)_CHP-212
Species: Homo sapiens
Database: Harmonizome dataset Tahoe Therapeutics Tahoe 100M Perturbation Atlas
Description: L-Eflornithine (monohydrochloride) perturbation in CHP-212 cell line (Tahoe Therapeutics)
Set type: drug perturbation
Association: gene-drug perturbation associations by differential expression of gene following drug perturbation
Measurement: gene expression by RNA-seq

Increased expression (100):
- DDX1 (DEAD-box helicase 1)
- GAPDH (glyceraldehyde-3-phosphate dehydrogenase)
- HSP90AB1 (heat shock protein 90 alpha family class B member 1)
- AKAP12 (A-kinase anchoring protein 12)
- PTMA (prothymosin alpha)
- HSP90B1 (heat shock protein 90 beta family member 1)
- PLAT (plasminogen activator, tissue type)
- VIM (vimentin)
- RPL23 (ribosomal protein L23)
- PABPC1 (poly(A) binding protein cytoplasmic 1)
- MEIS2 (Meis homeobox 2)
- PRRC2C (proline rich coiled-coil 2C)
- EIF1 (eukaryotic translation initiation factor 1)
- TLE4 (TLE family member 4, transcriptional corepressor)
- RPS6 (ribosomal protein S6)
- MAP1B (microtubule associated protein 1B)
- HNRNPU (heterogeneous nuclear ribonucleoprotein U)
- FMN1 (formin 1)
- PGK1 (phosphoglycerate kinase 1)
- RPL12 (ribosomal protein L12)
- DST (dystonin)
- ITPRID2 (ITPR interacting domain containing 2)
- TOP2A (DNA topoisomerase II alpha)
- HMGB2 (high mobility group box 2)
- NUCKS1 (nuclear casein kinase and cyclin dependent kinase substrate 1)
- VEGFA (vascular endothelial growth factor A)
- DPH6 (diphthamine biosynthesis 6)
- PKM (pyruvate kinase M1/2)
- DSCAM (DS cell adhesion molecule)
- CSDE1 (cold shock domain containing E1)
- GOLGA4 (golgin A4)
- RPS3 (ribosomal protein S3)
- EEF2 (eukaryotic translation elongation factor 2)
- SPTBN1 (spectrin beta, non-erythrocytic 1)
- APP (amyloid beta precursor protein)
- RPL19 (ribosomal protein L19)
- CENPF (centromere protein F)
- SET (SET nuclear proto-oncogene)
- RPLP1 (ribosomal protein lateral stalk subunit P1)
- MEF2A (myocyte enhancer factor 2A)
- MYCN (MYCN proto-oncogene, bHLH transcription factor)
- SRRM2 (serine/arginine repetitive matrix 2)
- SYT1 (synaptotagmin 1)
- USP34 (ubiquitin specific peptidase 34)
- WDR45B (WD repeat domain 45B)
- SLC38A2 (solute carrier family 38 member 2)
- CD55 (CD55 molecule (Cromer blood group))
- B2M (beta-2-microglobulin)
- UBC (ubiquitin C)
- LIMCH1 (LIM and calponin homology domains 1)
- RPL37A (ribosomal protein L37a)
- LGR5 (leucine rich repeat containing G protein-coupled receptor 5)
- ACTG1 (actin gamma 1)
- NFAT5 (nuclear factor of activated T cells 5)
- PPFIBP1 (PPFIB scaffold protein 1)
- TENT5A (terminal nucleotidyltransferase 5A)
- TPR (translocated promoter region, nuclear basket protein)
- IFI16 (interferon gamma inducible protein 16)
- RPL35A (ribosomal protein L35a)
- SEPTIN9 (septin 9)
- H3-3B (H3.3 histone B)
- PPP1R12A (protein phosphatase 1 regulatory subunit 12A)
- CSNK1A1 (casein kinase 1 alpha 1)
- NAP1L1 (nucleosome assembly protein 1 like 1)
- TOP1 (DNA topoisomerase I)
- CTNNA1 (catenin alpha 1)
- KDM3A (lysine demethylase 3A)
- KTN1 (kinectin 1)
- RPS27 (ribosomal protein S27)
- MYO6 (myosin VI)
- TPST1 (tyrosylprotein sulfotransferase 1)
- ANKRD17 (ankyrin repeat domain 17)
- SOS1 (SOS Ras/Rac guanine nucleotide exchange factor 1)
- RSL1D1 (ribosomal L1 domain containing 1)
- DNAJC5 (DnaJ heat shock protein family (Hsp40) member C5)
- RSRC2 (arginine and serine rich coiled-coil 2)
- JMJD1C (jumonji domain containing 1C)
- HSPA5 (heat shock protein family A (Hsp70) member 5)
- ANXA2 (annexin A2)
- BNIP3 (BCL2 interacting protein 3)
- STARD4 (StAR related lipid transfer domain containing 4)
- TOMM20 (translocase of outer mitochondrial membrane 20)
- CDC42BPA (CDC42 binding protein kinase alpha)
- ZBTB20 (zinc finger and BTB domain containing 20)
- RPL38 (ribosomal protein L38)
- SLITRK6 (SLIT and NTRK like family member 6)
- ZFC3H1 (zinc finger C3H1-type containing)
- AHR (aryl hydrocarbon receptor)
- AKAP13 (A-kinase anchoring protein 13)
- RSF1 (remodeling and spacing factor 1)
- GNAS (GNAS complex locus)
- RPLP0 (ribosomal protein lateral stalk subunit P0)
- HERC4 (HECT and RLD domain containing E3 ubiquitin protein ligase 4)
- HUWE1 (HECT, UBA and WWE domain containing E3 ubiquitin protein ligase 1)
- SENP6 (SUMO specific peptidase 6)
- IGF2 (insulin like growth factor 2)
- SPARC (secreted protein acidic and cysteine rich)
- RAB1A (RAB1A, member RAS oncogene family)
- VMP1 (vacuole membrane protein 1)
- TCF7L2 (transcription factor 7 like 2)

Decreased expression (100):
LSAMP, RBMS3, TRIB2, MAPK10, LARGE1, GSE1, MAML2, RPTOR, BRWD1, ST6GALNAC3, MSI2, ANTXR1, LINGO2, DACH2, ANK2, ROBO1, KDM4C, RNF150, DNAH14, ATF7IP2, COL18A1, LRFN5, ZNF804A, SMYD3, BICD1,
MDGA2, AKT3, CDH10, KDM3B, THSD4, IGF1R, FHIP1A, EGFR, CEMIP, RABGAP1L, PDE4D, PBX1, FREM1, IGFBP3, COL4A6, UNC5C, NBEA, FGF14, ST3GAL6, RPS6KC1, CBR4, FILIP1L, KDM4B, AEBP2, NETO1,
CLINT1, AFF3, DIAPH2, NREP, GPR75-ASB3, VAV2, PKD1, BLTP1, ZFYVE28, SMAD6, SLIT2, MAML3, PHF21A, C1orf21, COL6A3, DISC1, TPM1, TRIM24, FOXK1, HIBADH, CCDC88A, UHRF2, HOMER1, PTPRS, IFRD1,
PRKCE, PDZRN3, SLC25A26, SRSF7, ITCH, NFIB, ARF1, UBAP1, JAM3, EFNA5, GTF2E2, FAM53C, ACACA, IFT140, ITGB3BP, TIAM2, FBXL4, AIG1, KANSL1L, NOTCH1, KIAA1217, PLCB1, PCDH11Y, ERN1, SPTAN1
